Gene set: K562 JNJ-7706621 10NM 24H
Species: Homo sapiens
Database: Enrichr library Sciplex Drug Perturbation Signatures 2025
Set type: genes differentially expressed after treatment with a drug or compound
Resource: https://jaspar.elixir.no/

Up-regulated or higher (500):
ABCA3, ABL1, ACTR3C, ACVR1, ACYP2, ADAM17, ADAMTS3, ADAR, ADGRE5, AGAP1, AGO3, AHCYL2, AHI1, ALKBH5, ANK1, ANK3, ANKRD11, ANKRD17, ANO10, APPBP2, ARFGAP3, ARFGEF1, ARID1A, ARID3A, ARID4A,
ARL15, ARL8B, ARMC8, ARPC5L, ATL2, ATP11B, ATP13A3, ATP2A3, ATP7A, ATRX, ATXN2, ATXN7, BCL2L13, BCL9L, BCR, BHLHE40, BLM, BRIP1, BRIX1, BRK1, BTK, CALN1, CALU, CAMKMT, CAMLG,
CAMSAP1, CARM1, CASK, CC2D1A, CCM2, CCNF, CCSER2, CDC27, CDK19, CDK5RAP1, CDT1, CELF1, CELF2, CENPP, CEP128, CEP152, CEP170, CEP57, CHD4, CHD7, CLASP1, CLIP2, CLN8, CLNS1A, CMIP,
CNOT4, COP1, COX4I1, CPED1, CRADD, CRK, CRTC3, CSMD1, CSNK1G2, CTNNBIP1, CTTN, CUX1, DCAF6, DDHD1, DDX46, DDX54, DECR1, DENND1A, DENND5A, DEPDC5, DHDDS, DHTKD1, DIP2B, DMXL1, DNAH14,
DNAJC1, DNM1L, DOCK2, DRC8, EEIG2, EFL1, EHD2, EIF3D, EIF4G3, ELF2, EML4, ERC2, ESCO1, ESD, ESYT2, ETFA, ETV6, EXOC4, EXOC6, EYA3, EZH1, EZR, FAF1, FAM222B, FANCA,
FBRSL1, FER, FHIT, FKBP5, FNIP2, FOSL1, FOXP1, GABARAPL2, GABRG3, GAPVD1, GATAD2A, GCN1, GDNF, GFPT1, GLE1, GNB1, GNPDA1, GON4L, GPBP1, GRB10, GSK3B, GSPT1, GTF3C5, GULP1, HBG2,
HDAC8, HELZ, HERC4, HM13, HNRNPM, HS3ST3A1, HSPG2, HUWE1, ICAM1, IFT88, IGF2R, IGSF1, IL16, IMMP2L, INPP4A, INTS2, INTS4, INVS, IP6K1, IPO11, IPO7, IST1, ITGA5, JMJD1C, KATNIP,
KBTBD2, KCMF1, KHDC4, KIAA0232, KIAA1958, KIF13A, KIF14, KIF18A, KIF18B, KIF2C, KLHDC10, KMT2A, KMT2E, KPNA4, KPNA6, KPNB1, LAMP1, LASP1, LIMA1, LIN9, LMBR1, LMBRD1, LRP12, LRPPRC, LRRC61,
LRRFIP2, LTN1, LYPLA1, M6PR, MACC1, MACROH2A1, MAML2, MAML3, MAP2K1, MAP3K14, MAPK8, MAPK8IP3, MARCHF1, MAU2, MBNL2, MCM8, MDK, MED13L, MEIOB, MFGE8, MGST2, MIB1, MIER1, MKLN1, MKRN3,
MOB3A, MOB3B, MORC2, MSN, MYO19, NACC1, NBEAL1, NBPF12, NCAM2, NCAPG2, NCOA4, NCOR2, NDRG1, NDUFA5, NFAT5, NFATC2IP, NFIA, NHLRC3, NHSL3, NIPBL, NKTR, NLRP1, NR2C2, NRIP1, NSD2,
NSD3, NUDT4, NUFIP2, NUP214, NUP43, NVL, OLA1, OSBPL3, OSBPL8, PAFAH1B1, PAIP2, PALS2, PAN3, PARP4, PCBP2, PCLAF, PCMT1, PCSK6, PDCD6, PDIA4, PDLIM1, PDSS2, PGPEP1, PHF19, PHF20,
PHTF2, PI4KA, PIEZO1, PIK3CB, PILRB, PITHD1, PKM, PKN1, PLEKHA2, PLIN3, PLOD3, PMEPA1, POLK, POM121C, PPFIA1, PPP1R12A, PPP1R12B, PPP4R2, PPTC7, PRDM2, PRKDC, PROC, PROS1, PRP4K, PRR14L,
PRR16, PRRC2B, PSTPIP2, PTBP2, PTOV1, PUM2, PUS7, PXDN, QKI, RAB10, RAB11FIP1, RAB3GAP2, RABGAP1L, RAD51B, RAD54L, RAI14, RALGAPA1, RAP1B, RBBP6, RC3H2, RCOR1, RERG, RHAG, RHOBTB3, RICTOR,
RINT1, RNF11, RNF145, RNF213, RNF24, RNF4, RO60, RORA, RPRD1A, RPS6KC1, RPTOR, RREB1, RRP36, RSBN1, RSBN1L, RSRC1, RTCB, RUFY1, RUNX1, S100PBP, SAE1, SAFB, SAMD4B, SAMD8, SASS6,
SCLT1, SECISBP2L, SEL1L3, SENP6, SEPTIN6, SEPTIN7, SERGEF, SERPINA2, SERPINB1, SERPINB9, SERTAD2, SESN1, SETD2, SETD5, SF3B1, SFXN1, SH2B3, SINHCAF, SIRAL1, SKAP2, SLAIN2, SLBP, SLC25A13, SLC25A2, SLC35B4,
SLC38A5, SLC38A6, SLC44A5, SLC6A6, SLCO2B1, SMARCAD1, SMC4, SMG1, SMG6, SNRPC, SNX13, SNX29, SORT1, SPATS2, SPC25, SPIDR, SQSTM1, SRGAP2, SSH2, ST3GAL3, ST6GAL1, STAU2, STIL, STK17B, STK38,
STRN, STX12, STX3, STX5, SUB1, SUFU, SUMF1, SUPT3H, SUSD1, SWT1, SYAP1, TACC3, TAF4B, TANGO2, TBC1D5, TBCE, TBK1, TBL1X, TCAF1, TCF20, TFDP2, TFPI, TFRC, TLK2, TLN1,
TMC6, TMED2, TMEM120B, TMEM131, TMEM230, TMEM245, TMEM41A, TOP2A, TOPBP1, TP63, TPM3, TPST2, TPX2, TRAPPC10, TRIM27, TRIM33, TRIP12, TRPC4AP, TRPS1, TTC1, TTC28, TUSC3, TWSG1, UBA2, UBAP2,
UBC, UBE2E3, UBE2I, UBE2Q2, UBE2S, UBE3A, UBE3D, UBN2, UBR2, UGGT2, UHMK1, UNC13D, UNK, USP1, USP15, USP34, USP4, UTP18, VASP, VDAC2, VEZT, VPS13C, WAC, WAPL, WDR26,
WDR41, WDR59, WT1, WWOX, WWP2, XKR3, XPO4, YARS1, ZBTB20, ZBTB35, ZBTB43, ZC3HAV1, ZCCHC7, ZCCHC8, ZFAND3, ZNF207, ZNF251, ZNF277, ZNF621, ZNF782, ZNF791, ZNF83, ZNFX1, ZRANB3, ZSWIM6

Down-regulated or lower (499):
AARS1, ABHD2, ABHD3, ACACA, ACAP2, ACBD6, ACSS2, ACTN1, ACTR2, ADGRV1, AFMID, AGFG1, AGO1, AGO2, AGPAT3, AIFM1, AK1, ALDH1A1, ANAPC5, ANKRD13D, AP3B1, AP4E1, ARF4, ARHGAP11B, ARHGAP17,
ARHGAP21, ARHGAP35, ARHGAP6, ARL6IP6, ASH1L, ATAD2B, ATF7IP2, ATG5, ATP1B3, ATP2A2, ATP2B4, ATP6V0A2, ATP6V0B, B3GALNT2, BAZ1A, BAZ1B, BCAT1, BICD1, BIRC6, BLTP1, BMP2K, BPTF, BRAF, BRCC3, BRI3BP,
BRWD1, BSG, BUB1B, CAMTA1, CAPN2, CAPZA1, CAVIN1, CCDC137, CCDC14, CCDC18, CCDC88A, CCNI, CCNT1, CCNY, CCT4, CD44, CDC14A, CDC42BPA, CDC45, CDC73, CDK12, CDK6, CDK7, CDK8, CDYL,
CENPF, CEP290, CERS6, CHCHD3, CHD9, CHFR, CLASP2, CLCN3, CLCN6, CLINT1, CLSTN1, CMSS1, CNNM2, COG5, COMT, COPE, CPQ, CR1L, CRPPA, CSDE1, CST3, CTBP2, CUL1, CWF19L2, CXXC5,
DDI2, DDX10, DFFA, DGCR8, DHX15, DIAPH1, DMTF1, DNM2, DROSHA, DSG2, DYNC1H1, DYNC1LI2, ECPAS, EIF2B3, EIF2S2, EIF5AL1, ENKUR, EPB41, EPHB6, EPRS1, EPS15, ERO1A, ESRRB, ETF1, EXT2,
EZH2, F2RL3, FAM178B, FAM20B, FAR1, FASTKD1, FBH1, FBXL13, FBXO22, FBXO28, FDFT1, FKBP8, FLNA, FNDC3B, FOXJ3, FOXK1, FRRS1, G3BP1, GAN, GAPDH, GART, GATAD2B, GCLM, GFOD1, GGA3,
GIGYF2, GLG1, GLMN, GLUL, GMDS, GMEB1, GNPTAB, GOLGA4, GPAT3, GPBP1L1, GPCPD1, GPR158, GSR, GTF3C2, GTPBP10, HBE1, HDGFL3, HDLBP, HEPH, HERC1, HIP1, HIPK2, HIRA, HMGCS1, HNRNPC,
HNRNPK, HNRNPUL1, HOMER1, HPCAL1, HSP90AA1, HSPA5, IARS1, ICE2, IGF2BP3, IKZF1, IMMP1L, ING5, INPP5B, INTS9, ITFG1, ITFG2, ITGB1, ITPK1, JAK1, JARID2, JUND, KATNA1, KAZN, KDM3B, KDM4B,
KHDRBS1, KHSRP, KIDINS220, KIF21A, KIF2A, KMT2C, KNTC1, KRT18, KRT8, LARP1, LARP4, LARS2, LDHA, LOC112694756, LRBA, LRP8, LRPAP1, LRRC8B, LSM14A, MACF1, MACO1, MADD, MAN1A1, MAP1B, MAP4K3,
MAP4K4, MAPRE2, MARCHF3, MARK3, MAST2, MBD5, MBNL1, MCM3AP, MDN1, MECP2, MED15, MEF2C, METAP2, METTL8, MITF, MKI67, MLH1, MMS22L, MOB1B, MON2, MRPS18B, MSI2, MTBP, MTDH, MTHFD2,
MTHFR, MTX2, MYB, MYO1D, MYO9A, NBAS, NCOA2, NCOA7, NCOR1, NDFIP1, NDUFAB1, NDUFS4, NDUFV1, NEBL, NEDD4, NFIB, NFYC, NIBAN1, NMU, NOL4L, NPEPPS, NPRL3, NR3C1, NRDC, NSD1,
NSRP1, NUCKS1, NUSAP1, OGA, OGDH, OS9, P2RX1, P4HA1, PA2G4, PABPC1, PANK3, PARN, PCED1B, PCM1, PDE7A, PHACTR2, PHACTR4, PHC3, PHF3, PHKB, PI4KB, PIAS1, PIK3C2A, PITRM1, PKP4,
PLA2G12A, PLCL1, POFUT3, POLE2, POLH, POTEF, POU2F1, PPARD, PPIG, PPIL2, PPM1G, PPM1H, PPP2R2A, PPP2R2D, PPP2R5C, PPP2R5E, PPP4R3A, PPP4R3B, PPP6R2, PRDX5, PRELID2, PREPL, PRKAR2B, PRKCA, PRKCSH,
PRKRIP1, PRPF38B, PRPF40A, PRRC2C, PRUNE1, PSMA3, PSMD1, PTGFRN, PTMA, PTP4A2, PTPN12, PTPRC, RAB6A, RALA, RALGDS, RAPGEF1, RASSF3, RB1CC1, RBL1, RBM14-RBM4, RBM20, RFWD3, RHEB, RHOA, RNASET2,
RNF111, RNF149, RNF217, ROCK1, RPL12, RPL22, RPL23A, RPL28, RPL30, RPL7A, RPL7L1, RPN2, RPRD2, RPS14, RPS15, RPS18, RPS2, RPS3, RPS5, RPS6, RSRP1, RTN3, RTN4, SATB2, SBNO1,
SCAI, SCAMP2, SCD, SCFD1, SCFD2, SCN9A, SEC11A, SERBP1, SET, SFXN5, SLC10A7, SLC11A2, SLC20A2, SLC25A15, SLC25A17, SLC25A21, SLC25A23, SLC25A37, SLC2A13, SLC35D4, SLC5A3, SLC7A1, SLC7A11, SLC9A1, SMC3,
SMYD3, SND1, SNX8, SORCS1, SPG11, SPTLC2, SRBD1, SRFBP1, SRRM2, SRSF4, SS18, SSBP2, SSRP1, STAT5A, STK24, STRIP2, STRN3, STXBP5, SULF2, SUPT6H, SUZ12, SYNJ1, SYNRG, TAF1, TAF15,
TBC1D4, TCF12, TEAD1, TFCP2, TGFB1, TGOLN2, THADA, THEM4, TIAM2, TIMP1, TLE5, TLK1, TM9SF3, TMEM131L, TMEM165, TMEM168, TMEM209, TMEM59, TMEM87A, TNIK, TNKS, TNPO3, TNRC18, TNRC6B, TOP1,
TOR1AIP2, TOX4, TPM4, TPR, TRAPPC8, TRIM28, TSLIG1, TUBB, TXNIP, TXNRD1, TXNRD2, UBAC1, UBAC2, UBE2B, UBE2Z, UBR4, UNC13B, USP14, USP47, USP8, UTRN, UVRAG, VIM, VPS13A, VPS13B,
VTI1A, WDR45, WRN, XPO5, XRCC4, XRCC5, YES1, YIF1B, YIPF2, YTHDC2, ZBTB38, ZC3H8, ZDHHC14, ZDHHC5, ZEB2, ZFPM2, ZKSCAN1, ZMYND8, ZNF148, ZNF326, ZNF451, ZNF609, ZSCAN5A, ZWILCH
